Organism: Homo sapiens
Source: CM4AI KOLF21J CRISPRi Gene Perturbation Atlas, Harmonizome

Up-regulated genes (218):
DCAF12L1 HS3ST3B1 KIF25 MILR1 EVI2B PMP22 ABCF3 OR10A6 F2RL2 EPPIN KCNE2 PRKG2 CFAP126 C1orf162 CHRNB3 KLHL32 SULT1B1 ALKAL2 HEATR4 UBA52 ECPAS CT55 CHRFAM7A SLC10A6 TTC16
ASDURF TMEM100 CSMD3 ZNF516 FAM177B HHLA2 PDK4 SLC22A14 AZU1 ZMYND15 CSAG1 VPREB3 SCRG1 KCNC2 ALPG CALB1 PDIA2 HPR NUTM2D NAT14 DHRS2 FAM221B SAA1 JHY SLC38A8
SLC35G5 ZRSR2 NIM1K KLK15 ABCG5 RSU1 LURAP1L TRIM7 HTR4 DSC2 ITGAL CD33 ZNF595 C1R HLX H3C3 GOLGA6L2 FER1L6 ZFYVE27 H4C1 ALOXE3 ARSF C1QTNF1 SLC35B3 SPMIP11
TSNAXIP1 UBR3 SLC5A8 FAIM2 GDPD4 USP20 SAPCD1 ELF4 IFT81 LIPN OR2A1 CYP2E1 PODNL1 NMUR2 RGS8 ST6GALNAC1 WWC1 GBA3 ICAM4 SYTL5 MEGF9 MGST3 TDRD1 PRRT4 ELMO2
MYCT1 ASB2 PLPP4 ADGRG7 ZBTB20 RTL4 SQSTM1 QSER1 MASP1 ISYNA1 MISP SPHK2 KLK7 ANKRD34A GPR52 KCNK1 DLX3 AMN1 INSYN1 TNFSF10 ZNF556 RGS4 B3GALNT1 ZMYND10 F11
CDCP2 CPSF4L NKIRAS1 FAM90A1 ISX GATA4 CSDE1 OR10A4 ADH1B CRIP1 C3orf38 GNA15 PNMA6F TMEM270 TAS2R5 NEUROD1 C10orf95 PROKR1 USP7 SH2D3C SFI1 AQP1 HKDC1 PTPRR GMPPB
C4B RABL6 CYP3A4 COX8C KCNS1 TUBB8 KLHL12 C1orf52 TTBK1 PPP5C BTNL9 PDZRN4 FEZ2 PTPN2 KCNA6 EVPLL GPR61 TTPA SPATA9 P2RX1 FHL2 NANOS2 CIST1 NECAP1 SLC6A12
STPG3 HHEX GPR35 CATSPER3 B9D1 FMOD P2RX2 COMP C18orf63 KANSL1L HES4 MSMP FOXA1 ARMH4 ITGA11 BMX SBSN UBA7 PCDHB11 ICAM5 DCUN1D3 JAML HHIPL2 CCNP CFAP65
TEX12 CNTFR PTGDR RPAP1 TBL1XR1 CMTM5 HEXA NRN1 TEX38 H2AC6 FRMD7 CHAF1A IL21R IRAK4 FBXO34 AZIN1 FIMP1 MEPE

Silenced gene: CPZ
